Gnmt KO mouse GSE34838 sample 3087
Mus musculus, Enrichr library Gene Perturbations from GEO

Study: GSE34838
Set type: genes differentially expressed after knockdown, knockout, mutation or overexpression of the named gene
Resource: http://www.ncbi.nlm.nih.gov/geo/

Up-regulated or higher (288):
Cyp4a31, Pank3, Bet1, Adh7, Pdpk1, Kcns1, Sif1, Spty2d1, 2310022B05Rik, Pbk, Atg16l2, Gpx7, Gpx6, Glrx, Cs, Cdk5rap1, Clstn3, Ephx1, Apobec1, Inmt, Dleu2, Treh, Nmrk1, Pltp, Eid3, Ddc,
Ccng1, Klf6, Idh2, Acaa1b, Tnfaip1, Tmem184a, Tmem43, Slc17a1, Rhbdf1, Prpf6, Grina, Echdc2, Osgin1, Gmfg, Nrep, Rps6kl1, Garin1a, Oxct1, Abcb1b, Ranbp17, Chp1, Fkbp1a, Csnk2a2, Tstd1, Rn18s,
Mthfd1, Gstt3, Lrp11, Ces2e, Irs2, Sec23a, Decr2, Unc13b, Kdsr, Camk2n2, Tubb4b, Gpi1, Parp3, Ctps1, Pnpla2, Snip1, Dhcr24, Gal3st1, Crat, Arl6ip5, Pdk4, Scara3, Vps41, Acss2, Me1,
Abcb4, HIST1H2AP, Sult2a2, Pacs2, Kiss1, Gstm4, Anxa2, Apoc2, Mrpl36, Fbxo6, Slc25a10, Acaa1a, Abcg5, Mfsd2a, Ccnd1, Mbl2, Timm50, Dedd2, Gspt2, Ccn2, Hsd17b4, Anxa5, Sh3bp5l, Snhg18, Paqr7,
Gdf9, Ech1, Reep5, Cttnbp2nl, Gpt2, Cyp4a12b, Lyve1, Nup210, Arl8a, Gpcpd1, Got1l1, Abca3, Fads2, Dlat, Ugt1a5, Hadhb, Elovl5, Chkb, Pls1, Ccnb1, Tceal8, Pex19, Il17rb, Hspb6, Nbdy,
Polr1g, Retsat, Rcan2, Hmox1, Prmt2, Gas6, Nop56, Emc9, Cyp4a14, Ces1d, Nlrp12, Cyp17a1, Ttc39a, Fbxo36, Tlr5, Mkrn2, Alas1, Hhipl2, Fitm1, Hr, Csrp3, Acmsd, Hsd17b10, Lrrc51, Rab35,
Selp, Cfd, Fhdc1, Arl2bp, Bckdha, Dynll2, Bkgd, Hmx2, Ugt1a9, Hspb1, Lmntd2, Fam110c, Nt5e, Ccdc120, Ppid, Ugt1a2, Aldh3a2, Rgn, Atp4a, Or1o1, Ppp2cb, Vps53, Cdkn1a, Lmln, Trmt2a,
Aass, Loricrin, Mmp24, Eci1, Rabl3, Decr1, Gkn2, Slc16a5, As3mt, Raet1b, Cidec, Zfand2a, Gpat3, Ankrd1, Sdcbp2, Dhrs7b, Mycl, Mrps12, Eno1, Pmpcb, Psmd8, Prss8, Cap1, Dnajb1, Uap1l1, Nicn1, Serpina7,
Cyb561, Sec14l2, Slc25a30, Mrps27, Gstt2, Sult1a1, Lgals1, Bhlhb9, Ly6d, Sdr39u1, Lpl, Esm1, Atp9a, Abcc3, Cidea, Pnpla8, Ppp1r3g, F2rl1, Fastkd3, Mbnl2, Micu2, Pvr, Phf10, Golm1, Tox,
Defb41, Isoc2a, Fus, Id1, Ehhadh, Tgoln1, Adissp, Adck5, Pnpo, Gfer, Entpd5, Or7e169, Iqgap2, Hba-x, Dynlt3, Gpt, Arrdc4, Ptpn12, Mir17hg, Nup62, Ibtk, Tpmt, Slc35f2, Oat, H2-T13,
Thap12, Pparg, Rbm15, Eif4e3, Sardh, Man2c1, Fpr2, Cyp4a12a, Npb, Vars2, 1810062G17Rik, Bhlha9, Dcaf8, Cisd1, Sccpdh, Mrap, Hspd1, Acat2, Atg12, Slc50a1, Tm4sf20, Ivl, Nipal1, Prdx3, Ube2e1,
Trappc3, Ccnf, Por, Xlr4a, Gprc5b, Ccdc160, Ythdf2, Atp6v0e2, Suclg2, Fndc10

Down-regulated or lower (312):
Inhba, Sdf2l1, Pgcka1, H2-M3, Ift20, Cnp, 2210037E17Rik, Gbp3, Gm11837, Hoxc4, Rab20, Lcn2, Hsp90b1, Sult1c2, 9130020K20Rik, Orai3, Wfs1, Hdhd3, C8g, C9, Mmd2, Slc43a1, Rasl11b, Pla1a, Pemt,
C330006P03Rik, Sec61g, Apcs, Lrtm1, Sult5a1, Gbp10, Mrpl14, Abcc6, Aym1, Gm4956, Spp1, Crygn, Metrn, Rnd1, Vegfb, Pdia4, Syvn1, Cxcl2, Ubd, Il11, Nrbp2, Lbp, Bik, Zfp696, Dct,
Irf2, Wfdc12, Abt1, Cpn2, Rab32, Slco2a1, Capn10, F7, Mat2a, Vasp, Fzd7, Tpst2, Dpm3, Btc, N4bp2l1, Dbp, Isg15, 9930111J21Rik2, Inhbc, Slc22a7, Mrps34, Tedc2, Acnat2, Hapln4, Fgf21,
Igsf23, Ces2f, Gm4925, Cxcl9, Nme2, Ctsc, Tspan33, Fam180a, Eva1a, Ero1b, C8b, Polr1f, 4732465J04Rik, Rpl34, Alas2, Ccdc134, Mydgf, Dgat2, Krtcap2, Prepl, Wfdc2, Ces1b, Atp5mc2, Tmem238, Tff3,
Crtc2, C8a, Rps26, Sdc2, Gm9910, Apol9a, Ctnnbip1, Hsd17b6, F11, Slc35b4, Ppp1r3c, Msx1, Rnf186, Papss1, Aatk, Nlrp6, Arsg, Ifit3, Serpina1e, Trp53inp2, Saa4, Adcy2, Angptl8, H2-Q10, Scnn1a,
Cldn1, Nfkbib, Ugt2b1, Lrrc3, Creld2, Rbpms2, Ddost, Rgs16, Tnk2, Cela1, Slc35e3, Ttc39c, Pam16, Slc35d2, Klkb1, Jpt2, Orai1, Spred1, Slc26a1, Atox1, Slc46a3, Rdm1, Cyb561d2, Cxadr, Gbp2b,
H2ac19, Ctcfl, Sdr9c7, Enho, Anpep, Ifnb1, Gadd45b, Ccrl2, Slpi, Hmga2-ps1, H2-Q6, Frat2, Tpst1, Sec11c, Lce1d, Tmem19, Susd4, Ccl3, Ifitm3, Dnlz, Ctsl, Rpp25l, Afm, Ip6k1, Iqcc,
Cldn14, Serpina4-ps1, Prxl2b, Evpl, Ggcx, 4930581F22Rik, Cstb, D0Kist3, Acy3, Atosa, Gna14, Saa1, Iigp1c, Serpina12, E530001F21Rik, Rdh19, Cyp2b10, 4930563A19Rik, C130074G19Rik, H2ax, Aspdh, Ccl7, AU022252, Mlh1, Tlr2,
Tsc22d3, Sat2, Upp2, Serpina9, Gstp2, Vkorc1, Ankrd37, Hsd11b1, Tmed3, Aspg, Nudt22, Moxd1, Tmem160, Mup4, Gnmt, Mug1, Ap3d1, Apol9b, Sult2a8, Plpp6, Slc6a6, Gpld1, Derl3, Lurap1l, Ntn3,
Atp1b1, Adat2, Enpp1, Adgrf5, Nox4, Cyp2b23, Selenoo, Rbks, Rnase2a, Slc17a2, Klhl25, Ncald, Slc22a28, Albfm1, 2810459M11Rik, Cxcl1, Cxcl14, Nuak2, Cyp2d13, Slc51b, Ndufb3, Sugct, Cyp2c54, Ppp1r14a, H2-Q8,
Ndufaf8, Mmp15, Slc45a3, Rxra, Mup20, Mup21, Mug2, Zbtb7c, Slc17a6, Cited2, Igfbp4, Pgpep1, Gm5622, 2310075K07Rik, Celf3, Ndufaf3, Cyp2a4, Gdf15, Srebf1, Ifitm2, Ttc36, Tnfsf10, Igfals, Gm9932, Spsb4,
Gbp7, Khk, Rps29, Saa2, Rab26os, Depp1, Bdh2, Irf1, Lce3a, Ssr2, Gstp1, Ndufb10, Gadd45g, Tkfc, Cyp2d40, Smim19, Abcb11, Hsd3b5, Gpr141b, Arhgef3, Clcn7, Fkbp11, Slc13a2, Ccl2, Ssr4,
Fam25a, Cyp4v3, Itpkc, Ildr2, Mup5, Irf5, Lrig1, Pnpla7, Ern1, Ly6e, Serpina6, Hcar2
